# CPC006 PC3 6H-pi 103 hydrochloride-11.1

Organism: Homo sapiens
Source: Enrichr library LINCS L1000 Chem Pert
Set type: genes differentially expressed after treatment with a drug or compound
Resource: https://clue.io/

Up-regulated or higher (59):
- AGK (acylglycerol kinase)
- AKR1A1 (aldo-keto reductase family 1 member A1)
- AKT3 (AKT serine/threonine kinase 3)
- ALG12 (ALG12 alpha-1,6-mannosyltransferase)
- APAF1 (apoptotic peptidase activating factor 1)
- ARHGEF12 (Rho guanine nucleotide exchange factor 12)
- ATF2 (activating transcription factor 2)
- ATG3 (autophagy related 3)
- ATP2C1 (ATPase secretory pathway Ca2+ transporting 1)
- ATP6V1C1 (ATPase H+ transporting V1 subunit C1)
- ATXN2L (ataxin 2 like)
- BCL2L10 (BCL2 like 10)
- CALY (calcyon neuron specific vesicular protein)
- CAPN1 (calpain 1)
- CAPN10 (calpain 10)
- CAV2 (caveolin 2)
- CDC14A (cell division cycle 14A)
- CDK1 (cyclin dependent kinase 1)
- CEBPD (CCAAT enhancer binding protein delta)
- CGREF1 (cell growth regulator with EF-hand domain 1)
- CHIC2 (cysteine rich hydrophobic domain 2)
- CLEC4A (C-type lectin domain family 4 member A)
- CLIP1 (CAP-Gly domain containing linker protein 1)
- COMMD4 (COMM domain containing 4)
- DACT1 (dishevelled binding antagonist of beta catenin 1)
- DAPK1 (death associated protein kinase 1)
- DENR (density regulated re-initiation and release factor)
- DKK3 (dickkopf Wnt signaling pathway inhibitor 3)
- DNAJC6 (DnaJ heat shock protein family (Hsp40) member C6)
- DNMT1 (DNA methyltransferase 1)
- EPHA3 (EPH receptor A3)
- EPOR (erythropoietin receptor)
- ESS2 (ess-2 spliceosome associated protein)
- ETV2 (ETS variant transcription factor 2)
- FDFT1 (farnesyl-diphosphate farnesyltransferase 1)
- GCLC (glutamate-cysteine ligase catalytic subunit)
- GPER1 (G protein-coupled estrogen receptor 1)
- HDAC6 (histone deacetylase 6)
- HIGD1B (HIG1 hypoxia inducible domain family member 1B)
- HK1 (hexokinase 1)
- IDUA (alpha-L-iduronidase)
- ILK (integrin linked kinase)
- ITGBL1 (integrin subunit beta like 1)
- KCNJ5 (potassium inwardly rectifying channel subfamily J member 5)
- KRT84 (keratin 84)
- LRPAP1 (LDL receptor related protein associated protein 1)
- MAP2K5 (mitogen-activated protein kinase kinase 5)
- NNT (nicotinamide nucleotide transhydrogenase)
- NOS3 (nitric oxide synthase 3)
- NTRK2 (neurotrophic receptor tyrosine kinase 2)
- PCLAF (PCNA clamp associated factor)
- POP4 (POP4 ribonuclease P/MRP subunit)
- PTGDR (prostaglandin D2 receptor)
- PTK2B (protein tyrosine kinase 2 beta)
- RAC2 (Rac family small GTPase 2)
- RAE1 (ribonucleic acid export 1)
- TAX1BP1 (Tax1 binding protein 1)
- TBC1D31 (TBC1 domain family member 31)
- VAV3 (vav guanine nucleotide exchange factor 3)

Down-regulated or lower (61):
- ABHD2 (abhydrolase domain containing 2, acylglycerol lipase)
- ADH5 (alcohol dehydrogenase 5 (class III), chi polypeptide)
- AJAP1 (adherens junctions associated protein 1)
- ATF1 (activating transcription factor 1)
- BMP7 (bone morphogenetic protein 7)
- BTBD7 (BTB domain containing 7)
- BTC (betacellulin)
- BZW1 (basic leucine zipper and W2 domains 1)
- C14orf93 (chromosome 14 open reading frame 93)
- C8orf44 (chromosome 8 putative open reading frame 44)
- CALML4 (calmodulin like 4)
- CALML5 (calmodulin like 5)
- CASKIN2 (CASK interacting protein 2)
- CCL18 (C-C motif chemokine ligand 18)
- CCT8 (chaperonin containing TCP1 subunit 8)
- CD27 (CD27 molecule)
- CD320 (CD320 molecule)
- CFLAR (CASP8 and FADD like apoptosis regulator)
- CNTRL (centriolin)
- COBLL1 (cordon-bleu WH2 repeat protein like 1)
- COL18A1 (collagen type XVIII alpha 1 chain)
- CSGALNACT2 (chondroitin sulfate N-acetylgalactosaminyltransferase 2)
- CSRNP2 (cysteine and serine rich nuclear protein 2)
- CSRP2 (cysteine and glycine rich protein 2)
- DKC1 (dyskerin pseudouridine synthase 1)
- DPP6 (dipeptidyl peptidase like 6)
- DTNB (dystrobrevin beta)
- EED (embryonic ectoderm development)
- ELAVL4 (ELAV like RNA binding protein 4)
- EMP1 (epithelial membrane protein 1)
- EP300 (EP300 lysine acetyltransferase)
- EPS8L2 (EPS8 signaling adaptor L2)
- ESS2 (ess-2 spliceosome associated protein)
- FBXO9 (F-box protein 9)
- FKBP4 (FKBP prolyl isomerase 4)
- GABRE (gamma-aminobutyric acid type A receptor subunit epsilon)
- GFRA2 (GDNF family receptor alpha 2)
- GGTLC2 (gamma-glutamyltransferase light chain 2)
- GPX7 (glutathione peroxidase 7)
- GRIA3 (glutamate ionotropic receptor AMPA type subunit 3)
- GRIN2C (glutamate ionotropic receptor NMDA type subunit 2C)
- GRM2 (glutamate metabotropic receptor 2)
- H3C11 (H3 clustered histone 11)
- HERC6 (HECT and RLD domain containing E3 ubiquitin protein ligase family member 6)
- HS3ST1 (heparan sulfate-glucosamine 3-sulfotransferase 1)
- HSF1 (heat shock transcription factor 1)
- HSPH1 (heat shock protein family H (Hsp110) member 1)
- INPP1 (inositol polyphosphate-1-phosphatase)
- KLHL21 (kelch like family member 21)
- LPGAT1 (lysophosphatidylglycerol acyltransferase 1)
- MELK (maternal embryonic leucine zipper kinase)
- MRPL19 (mitochondrial ribosomal protein L19)
- NCK2 (NCK adaptor protein 2)
- NIPSNAP2 (nipsnap homolog 2)
- RPL39L (ribosomal protein L39 like)
- SESN1 (sestrin 1)
- SOX11 (SRY-box transcription factor 11)
- TDRD3 (tudor domain containing 3)
- TIMM9 (translocase of inner mitochondrial membrane 9)
- TNIP1 (TNFAIP3 interacting protein 1)
- URI1 (URI1 prefoldin like chaperone)
